# CPC006 SKLU1 6H-vorinostat-11.1

Organism: Homo sapiens
Source: Enrichr library LINCS L1000 Chem Pert
Set type: genes differentially expressed after treatment with a drug or compound
Resource: https://clue.io/

Up-regulated or higher (125):
- AAK1 (AP2 associated kinase 1)
- ACKR4 (atypical chemokine receptor 4)
- ACO2 (aconitase 2)
- ADAMTS8 (ADAM metallopeptidase with thrombospondin type 1 motif 8)
- ADCK2 (aarF domain containing kinase 2)
- ADRA1A (adrenoceptor alpha 1A)
- AIRIM (AFG2 interacting ribosome maturation factor)
- AKAP9 (A-kinase anchoring protein 9)
- AKR1C3 (aldo-keto reductase family 1 member C3)
- ANKRA2 (ankyrin repeat family A member 2)
- ANXA11 (annexin A11)
- AP3S2 (adaptor related protein complex 3 subunit sigma 2)
- APLNR (apelin receptor)
- APLP1 (amyloid beta precursor like protein 1)
- APOE (apolipoprotein E)
- ARFIP2 (ARF interacting protein 2)
- ARFRP1 (ARF related protein 1)
- ARHGAP33 (Rho GTPase activating protein 33)
- ARID4B (AT-rich interaction domain 4B)
- ARPP19 (cAMP regulated phosphoprotein 19)
- ATP2B1 (ATPase plasma membrane Ca2+ transporting 1)
- ATP6V0A1 (ATPase H+ transporting V0 subunit a1)
- AURKAIP1 (aurora kinase A interacting protein 1)
- BAX (BCL2 associated X, apoptosis regulator)
- C1QB (complement C1q B chain)
- C6orf62 (chromosome 6 open reading frame 62)
- CACTIN (cactin, spliceosome C complex subunit)
- CCDC144A (coiled-coil domain containing 144A)
- CCNA1 (cyclin A1)
- CCNA2 (cyclin A2)
- CCR3 (C-C motif chemokine receptor 3)
- CCR9 (C-C motif chemokine receptor 9)
- CD1B (CD1b molecule)
- CD38 (CD38 molecule)
- CD4 (CD4 molecule)
- CD8B (CD8 subunit beta)
- CDK13 (cyclin dependent kinase 13)
- CDS2 (CDP-diacylglycerol synthase 2)
- CLEC7A (C-type lectin domain containing 7A)
- CNNM3 (cyclin and CBS domain divalent metal cation transport mediator 3)
- COCH (cochlin)
- COL18A1 (collagen type XVIII alpha 1 chain)
- COPZ2 (coat protein complex I subunit zeta 2)
- CREM (cAMP responsive element modulator)
- CUL4A (cullin 4A)
- CUL4B (cullin 4B)
- DECR2 (2,4-dienoyl-CoA reductase 2)
- DGKE (diacylglycerol kinase epsilon)
- DNAH3 (dynein axonemal heavy chain 3)
- DUSP1 (dual specificity phosphatase 1)
- DUSP7 (dual specificity phosphatase 7)
- EHD3 (EH domain containing 3)
- EIF5A (eukaryotic translation initiation factor 5A)
- ELK1 (ETS transcription factor ELK1)
- EPAS1 (endothelial PAS domain protein 1)
- ESRRA (estrogen related receptor alpha)
- FASTKD5 (FASTK mitochondrial RNA regulator 5)
- FERMT2 (FERM domain containing kindlin 2)
- FRMPD1 (FERM and PDZ domain containing 1)
- GADD45A (growth arrest and DNA damage inducible alpha)
- GINS3 (GINS complex subunit 3)
- GNAS (GNAS complex locus)
- GNL3L (G protein nucleolar 3 like)
- GOLGA1 (golgin A1)
- GRK5 (G protein-coupled receptor kinase 5)
- GRK6 (G protein-coupled receptor kinase 6)
- GTF2E2 (general transcription factor IIE subunit 2)
- GUCY1B1 (guanylate cyclase 1 soluble subunit beta 1)
- HADHA (hydroxyacyl-CoA dehydrogenase trifunctional multienzyme complex subunit alpha)
- HBB (hemoglobin subunit beta)
- HERC6 (HECT and RLD domain containing E3 ubiquitin protein ligase family member 6)
- HES1 (hes family bHLH transcription factor 1)
- HNRNPL (heterogeneous nuclear ribonucleoprotein L)
- IL13RA1 (interleukin 13 receptor subunit alpha 1)
- IMP4 (IMP U3 small nucleolar ribonucleoprotein 4)
- ISOC1 (isochorismatase domain containing 1)
- ITGB4 (integrin subunit beta 4)
- ITGBL1 (integrin subunit beta like 1)
- JAG2 (jagged canonical Notch ligand 2)
- KCTD14 (potassium channel tetramerization domain containing 14)
- KIF18A (kinesin family member 18A)
- KIF5C (kinesin family member 5C)
- KLHL20 (kelch like family member 20)
- KRT8 (keratin 8)
- LHCGR (luteinizing hormone/choriogonadotropin receptor)
- LILRA6 (leukocyte immunoglobulin like receptor A6)
- MAP3K4 (mitogen-activated protein kinase kinase kinase 4)
- MIF (macrophage migration inhibitory factor)
- MSX1 (msh homeobox 1)
- NAXD (NAD(P)HX dehydratase)
- NEU2 (neuraminidase 2)
- NRG1 (neuregulin 1)
- P2RY2 (purinergic receptor P2Y2)
- PAGR1 (PAXIP1 associated glutamate rich protein 1)
- PIN1P1 (peptidylprolyl cis/trans isomerase, NIMA-interacting 1 pseudogene 1)
- PLS1 (plastin 1)
- PPIG (peptidylprolyl isomerase G)
- PRG4 (proteoglycan 4)
- PROS1 (protein S)
- PRY (PTPN13 like Y-linked)
- PSMA7 (proteasome 20S subunit alpha 7)
- PSMD14 (proteasome 26S subunit, non-ATPase 14)
- PSMD9 (proteasome 26S subunit, non-ATPase 9)
- PTPRCAP (protein tyrosine phosphatase receptor type C associated protein)
- PTPRO (protein tyrosine phosphatase receptor type O)
- PUDP (pseudouridine 5'-phosphatase)
- QTRT2 (queuine tRNA-ribosyltransferase accessory subunit 2)
- RELB (RELB proto-oncogene, NF-kB subunit)
- RETREG2 (reticulophagy regulator family member 2)
- SORBS1 (sorbin and SH3 domain containing 1)
- SPIDR (scaffold protein involved in DNA repair)
- TAF7L (TATA-box binding protein associated factor 7 like)
- TAF9B (TATA-box binding protein associated factor 9b)
- TALDO1 (transaldolase 1)
- TANC2 (tetratricopeptide repeat, ankyrin repeat and coiled-coil containing 2)
- TCF20 (transcription factor 20)
- TEDC2 (tubulin epsilon and delta complex 2)
- TFCP2 (transcription factor CP2)
- TGOLN2 (trans-golgi network protein 2)
- TRIM2 (tripartite motif containing 2)
- UCP3 (uncoupling protein 3)
- WASHC3 (WASH complex subunit 3)
- XK (X-linked Kx blood group antigen, Kell and VPS13A binding protein)
- YRDC (yrdC N6-threonylcarbamoyltransferase domain containing)
- ZNF629 (zinc finger protein 629)

Down-regulated or lower (88):
- DSCC1 (DNA replication and sister chromatid cohesion 1)
- PRKACA (protein kinase cAMP-activated catalytic subunit alpha)
- TBC1D31 (TBC1 domain family member 31)
- OXCT1 (3-oxoacid CoA-transferase 1)
- CISD1 (CDGSH iron sulfur domain 1)
- CETN3 (centrin 3)
- H3C8 (H3 clustered histone 8)
- GTF2H5 (general transcription factor IIH subunit 5)
- HFE (homeostatic iron regulator)
- DAXX (death domain associated protein)
- AKAP9 (A-kinase anchoring protein 9)
- TUBB6 (tubulin beta 6 class V)
- CFLAR (CASP8 and FADD like apoptosis regulator)
- ADRA2B (adrenoceptor alpha 2B)
- CRB1 (crumbs cell polarity complex component 1)
- ASB1 (ankyrin repeat and SOCS box containing 1)
- DST (dystonin)
- ADM (adrenomedullin)
- ATG9A (autophagy related 9A)
- RUVBL1 (RuvB like AAA ATPase 1)
- ZNHIT3 (zinc finger HIT-type containing 3)
- ZWILCH (zwilch kinetochore protein)
- ASGR1 (asialoglycoprotein receptor 1)
- PCLAF (PCNA clamp associated factor)
- DDX3X (DEAD-box helicase 3 X-linked)
- NOSIP (nitric oxide synthase interacting protein)
- DUSP4 (dual specificity phosphatase 4)
- HADHB (hydroxyacyl-CoA dehydrogenase trifunctional multienzyme complex subunit beta)
- DHX29 (DExH-box helicase 29)
- CYP2A7P1 (cytochrome P450 family 2 subfamily A member 7 pseudogene 1)
- LYRM1 (LYR motif containing 1)
- CAPN1 (calpain 1)
- ZSWIM1 (zinc finger SWIM-type containing 1)
- CPSF7 (cleavage and polyadenylation specific factor 7)
- DHRS2 (dehydrogenase/reductase 2)
- TNFRSF21 (TNF receptor superfamily member 21)
- ZSCAN2 (zinc finger and SCAN domain containing 2)
- UBE3C (ubiquitin protein ligase E3C)
- ZNF783 (zinc finger protein 783)
- DNAJC4 (DnaJ heat shock protein family (Hsp40) member C4)
- HLA-DMA (major histocompatibility complex, class II, DM alpha)
- ALMS1 (ALMS1 centrosome and basal body associated protein)
- GUF1 (GTP binding elongation factor GUF1)
- EHMT1 (euchromatic histone lysine methyltransferase 1)
- ZNHIT2 (zinc finger HIT-type containing 2)
- KAT8 (lysine acetyltransferase 8)
- LINC00597 (long independently transcribed non-coding RNA 597)
- LINC01565 (long independently transcribed non-coding RNA 1565)
- OR10J1 (olfactory receptor family 10 subfamily J member 1)
- PDE4DIP (phosphodiesterase 4D interacting protein)
- C3 (complement C3)
- CRYZ (crystallin zeta)
- BIN1 (bridging integrator 1)
- CLEC4M (C-type lectin domain family 4 member M)
- CCKAR (cholecystokinin A receptor)
- HHEX (hematopoietically expressed homeobox)
- PHKG2 (phosphorylase kinase catalytic subunit gamma 2)
- RFX5 (regulatory factor X5)
- NTRK2 (neurotrophic receptor tyrosine kinase 2)
- GNG11 (G protein subunit gamma 11)
- ENSA (endosulfine alpha)
- ZNHIT6 (zinc finger HIT-type containing 6)
- DVL3 (dishevelled segment polarity protein 3)
- CLDN7 (claudin 7)
- CDK5RAP3 (CDK5 regulatory subunit associated protein 3)
- DNAAF2 (dynein axonemal assembly factor 2)
- ZSCAN18 (zinc finger and SCAN domain containing 18)
- ZNF79 (zinc finger protein 79)
- FAM50A (family with sequence similarity 50 member A)
- CCL5 (C-C motif chemokine ligand 5)
- SH3BP5 (SH3 domain binding protein 5)
- API5 (apoptosis inhibitor 5)
- ABHD2 (abhydrolase domain containing 2, acylglycerol lipase)
- EIF4A1 (eukaryotic translation initiation factor 4A1)
- JMJD6 (jumonji domain containing 6, arginine demethylase and lysine hydroxylase)
- ZNF787 (zinc finger protein 787)
- RFC2 (replication factor C subunit 2)
- GET1 (guided entry of tail-anchored proteins factor 1)
- PHKB (phosphorylase kinase regulatory subunit beta)
- CASP3 (caspase 3)
- CD28 (CD28 molecule)
- FKBP1A (FKBP prolyl isomerase 1A)
- HLA-DRA (major histocompatibility complex, class II, DR alpha)
- C19orf53 (chromosome 19 open reading frame 53)
- FOXG1 (forkhead box G1)
- ALX3 (ALX homeobox 3)
- CREB3L1 (cAMP responsive element binding protein 3 like 1)
- ZSCAN5A (zinc finger and SCAN domain containing 5A)
